Gene set: Sickle Endonucleases Donor Templates GSE131387 1
Species: Homo sapiens
Database: Enrichr library RNAseq Automatic GEO Signatures Human
Study: GSE131387
Set type: genes differentially expressed between conditions of a GEO RNA-seq study

Up-regulated or higher (250):
ACTA2, ADA, ADAM8, ADAR, AEN, AGRN, AHRR, APOBEC3G, APOE, APOL1, APOL3, APOL6, ARG2, ARHGAP22, ARHGEF3, ATF3, ATP10A, B2M, BAX, BBC3, BHLHE40, BIN2, BIRC3, BMF, BST2,
BTG2, CAPG, CAPN2, CASP1, CCL5, CCNA1, CD38, CD68, CD69, CD74, CD82, CDKN1A, CHMP5, CIMAP1B, CMPK2, CMTR1, CNP, COL6A2, CRHBP, CSF1, CTSZ, CYFIP2, CYLD, CYP1B1, CYTH4,
DCP1B, DDB2, DDX60, DDX60L, DENND2D, DHX58, DRAM1, DRAP1, DTX3L, EDA2R, EGR1, EIF2AK2, EPSTI1, ETS2, FAM117A, FAS, FDXR, FTL, GADD45A, GAS7, GBP1, GBP2, GBP4, GBP5, GDF11,
GFI1B, GMPR, GPX1, GRINA, GRN, H1-0, H2AC6, H2BC21, HDAC5, HELZ2, HEMGN, HERC5, HERC6, HLA-A, HLA-B, HLA-C, HLA-DQA1, HLA-DRA, HLA-DRB1, HLA-E, HLA-F, IER5, IFI16, IFI27, IFI30,
IFI35, IFI44, IFI44L, IFI6, IFIH1, IFIT1, IFIT2, IFIT3, IFIT5, IFITM1, IFITM3, IL2RG, IL4R, INKA2, IRF1, IRF7, IRF9, ISG15, ISG20, ITGAL, JUNB, JUP, KLF6, LAG3, LAP3,
LAPTM5, LAT, LGALS1, LGALS3BP, LGALS9, LMNA, LPXN, LRP10, LY6E, MAP1A, MDK, MDM2, MOV10, MT2A, MVP, MX1, MX2, MYD88, N4BP1, NCOA3, NCOA7, NECTIN2, NFE2L3, NFKB2, NFKBIA,
NID1, NLRC5, NMI, NOTCH1, NT5C3A, NUB1, OAS1, OAS2, OAS3, OASL, OPTN, PARP10, PARP12, PARP14, PARP9, PDE7A, PHF11, PHLDA3, PHPT1, PIK3AP1, PIM2, PLEC, PLEK, PLIN2, PLSCR1,
PLXNB2, PML, PNPT1, POU2F2, PPP1R15A, PSMB8, PSMB9, PTGER4, RAB13, RASGRP3, RBCK1, RELB, RIGI, RNF19B, RNF213, RPS27L, RSAD2, S100A6, SAMD9, SAMD9L, SAMHD1, SAT1, SCARB2, SEMA7A, SESN1,
SESN2, SHFL, SHISA5, SMAD3, SNX20, SP100, SP110, SPATS2L, SQSTM1, ST3GAL2, STAT1, STAT2, STOM, TAP1, TAP2, TDRD7, TESPA1, THBS1, THEMIS2, TIMP1, TIMP3, TIPARP, TMBIM1, TMT1A, TNFAIP3,
TNFRSF10B, TNFSF10, TP53INP1, TRAFD1, TRANK1, TRIM14, TRIM21, TRIM22, TRIM25, TRIM38, TRIM5, TRIM69, TYMP, UBA7, UBE2L6, UNC93B1, USP18, UTRN, VIM, VWA5A, VWCE, WWC2, XAF1, XPC, ZNFX1

Down-regulated or lower (250):
HELLS, MARCKSL1, YBX1, CDC45, SIGMAR1, TLE1, MCM4, NREP, CHTF18, PPA1, PASK, PRTN3, HNRNPA1, CTSG, RPL6, TIMELESS, ALDH18A1, USP34, MIF, MTHFD1, PRKAR2A, MPO, TPM1, MKI67, ISYNA1,
MT-ND4, PLCXD1, PM20D2, FN3K, MTATP6P1, RPL23, HBB, PABPC1, MT-CO3, MCM3, DERL3, MTRNR2L1, MT-ND2, KNTC1, MT-ND1, TFDP1, ACO1, IGLL1, EEF2, DDX12P, CIDEB, CDK10, CERK, GOLGA8N, MTRNR2L12,
HNRNPA3, NSD2, MTND2P28, MCM2, RAB44, CAD, UHRF1, WDR90, XRCC2, PCYT2, ABCA2, NSUN5P1, ARHGAP33, GATD1, DHFR, IPO5, SKP2, PABPC4, POLD2, RPL7, TRIB2, NAP1L1, CREBZF, MT-ATP6, TAF15,
SCD, FAM120A, IL12RB2, NECTIN1, HNRNPAB, FOXRED2, TBCD, SLC25A5, TRAP1, NT5DC2, SLC37A4, PKLR, C21orf58, ACAP3, MTRNR2L6, DYNC2I2, QARS, SLC25A1, MRPS27, NUP210, CHML, GIGYF1, RCC1, SRSF1, TLN2,
BRI3BP, STEAP3, CGREF1, CS, TFR2, DNAAF5, MT-CYB, TTLL12, SAMD1, GINS2, FASN, TSPOAP1, CENPM, SUGP2, SEPHS1, HNRNPA0, ACACA, MZF1, ATAD5, CDCA7, MT-ND6, ST6GAL2, TSPAN32, EIF3A, RFLNB,
RPL4, HMGB1, ELOVL6, NUDT3, RASGRP2, VARS1, DHX9, SHMT2, TONSL, TOP2B, MRPS34, CBX5, MT-CO2, ATP13A3, GOLGA8A, PRR11, TUFM, SLC25A6, MAGED1, CCDC14, LRRC45, RAC3, PRKAR2B, MCM7, PRPF8,
SPPL2B, PAQR4, IMPDH2, DUT, TTC3, TMEM106C, STMN1, PRKDC, ADGRA3, GLB1L2, KIF18B, DPY19L3, PARP1, LTA4H, NME4, SLC16A1, MCM5, RPS7, PRDX2, E2F8, PPP1R3E, SSRP1, MTND4P12, RPL5, OBSCN,
MCM6, ALAD, EEF1B2, CTNNAL1, EEF1A1, RPL17, MSH5-SAPCD1, CARS2, EIF4B, ODC1, MYBL2, SRSF2, EIF3L, AHCY, ILF3, TK1, GPI, UBE4B, SLC25A3, UGGT1, BCAT1, MATK, TXNDC5, UNG, CEP78,
MACROD1, PHGDH, POLE, ATP5F1A, AIF1L, VPS25, MYC, ICMT, RECQL4, RPS3A, TBC1D4, CDCA7L, PPIA, SREBF1, HADH, MSH5, RPLP0, DNM1, MT-CO1, LRP8, PFAS, CPSF1, RRM1, LRPPRC, GNG2,
COLGALT1, SACS, MTRNR2L8, TMPO, BDH1, MT-ND5, CLUH, PAICS, FAM168B, SLC17A9, ALDH5A1, MT-ND4L, SMC1A, KCTD15, VARS2, EIF4EBP2, ENOSF1, PEBP1, POLA1, AZU1, NPM1, CBX2, DDX11, MCM8, SFXN2
